scopolamine N-oxide-2262
Homo sapiens, Harmonizome dataset CMAP Signatures of Differentially Expressed Genes for Small Molecules

Set type: small molecule perturbation
Association: gene-small molecule associations by differential expression of gene following small molecule perturbation
Measurement: gene expression by microarray

Increased expression (100):
CADM4, ERN2, RABGAP1, RUNX1, H1-3, SLC4A3, TM4SF4, C1orf54, CTSF, NOP16, SKIL, MT3, MED18, PRX, CD4, FAM30A, PBXIP1, DNASE1L3, FBXW10B, TBX5, FLRT2, PTPN7, TMEM63A, SEMA7A, GABRA4,
NPR3, TRMT9B, PHTF2, LPIN2, GINS4, ZCCHC4, GP1BB, DMPK, CTBP2, LPP, EMC3, MIR9-1HG, SLC6A13, MAP2K5, NUP54, STX7, JUN, ZFP64, CXCL6, UCHL1, NUDCD3, TBC1D8, BCAP29, LRRN3, WSB1,
CYLC1, NRG1, LLGL1, KSR1, BLTP3B, HRH3, ACVR1B, HDAC5, MOXD1, RBMS3, ATG10, USP36, MTRF1L, PTPRR, CELF2, RALGPS2, SLIT1, SYK, GREB1, CREBBP, ANK1, KCNJ2, SLC2A11, FSCN3, CFLAR,
MAFF, PRRG4, SLC35D1, MTHFR, NECTIN1, IL22, FBLN1, TRPC1, ITGB1BP2, CACNB1, CHRNA2, GP5, TFDP3, TCF7, MINK1, TP53I11, CEACAM5, TUBBP5, ACTA1, ARPIN, PHLPP2, GOLGA8A, ZNF652, PDE4D, FAM76A

Decreased expression (95):
MED15, SCGB2A2, NXPH4, PSD4, MACF1, SAYSD1, PLCD1, PROS1, DGAT1, ITGA5, SNX15, ANXA2P3, TBKBP1, HIVEP3, N4BP3, SKI, SUN2, OTUD3, TOLLIP, CPPED1, SIL1, UBQLN4, RAB3A, TRIM36, LY6G6C,
SLC5A5, PLA2G4C, FBXL7, ARAF, DENND2B, TSPAN14, ARHGEF26, MICAL1, ATAD3A, DNAJA4, EMID1, AP1G2, FER, EFNA3, DDX54, PRODH, TAOK1, STARD3, NDE1, ZNF10, NPM3, GNAZ, SIX1, POMT2, CCP110,
GRB7, CNTN1, OPA3, USP20, PCDHB8, PDK1, KLHDC8A, TRAPPC14, PITX2, CORO7, UNC93B1, BATF, MCC, SLC39A1, TCTN1, ZNF574, LAMA3, ARRB2, MSI1, YY2, CBX4, LIF, USB1, CACNA2D2, VGF,
GLRA1, GALK1, PTPRCAP, NIPAL2, PGGHG, FAM120C, SLC22A14, TUBA3C, GLS2, SDC3, SNTA1, TOP6BL, ZNF76, FAM204A, OR2F1, RELB, TOM1, DFFB, PPT2, MT1H
